Organism: Homo sapiens
Source: Harmonizome dataset NIBR DRUG-seq U2OS MoA Box Gene Expression Profiles
Set type: drug perturbation
Association: gene-drug perturbation associations by differential expression of gene following drug perturbation
Measurement: gene expression by RNA-seq

Increased expression (27):
HSPB1 MT1E SCNN1A GADD45B CNN1 SERPINE1 MYL2 ARF6 BEX2 CST3 NFKBIA GMPR CSRP1 NNMT SDF2L1 RAB32 STMN4 FSTL3 TUBA1A ANXA2 PMEPA1 STEAP3 TSPO GPR12 GPNMB
METRN IL32

Decreased expression (37):
TGM2, KRT18, KRT81, MYEOV, UBL4A, JPT1, PSMD8, RAB34, TNNI3, HSP90AB1, UBB, PRDX1, ID1, CXCL14, DNAJC5, S100A2, CCNI, EIF3C, FUS, CCT7, ETV4, HMGA1, CD70, TFDP1, IPO4,
FOXS1, ADRM1, LOC112694756, RBM19, VPS51, NQO1, DMAP1, BOP1, NME1-NME2, HSD17B10, PSMD2, HAPLN1

Gene list: BA-28-XM73_1uM
Dose=1uM, N-(4-methyl-3-(1-(6-(4-methylpiperazin-1-ylamino)pyrimidin-4-yl)-1H-imidazol-2-ylamino)phenyl)-3-(trifluoromethyl)benzamide (Novartis, 46839336)
Link: https://pubchem.ncbi.nlm.nih.gov/compound/46839336
